# Vismodegib_MIA PaCa-2

Organism: Homo sapiens
Source: Harmonizome dataset Tahoe Therapeutics Tahoe 100M Perturbation Atlas
Set type: drug perturbation
Association: gene-drug perturbation associations by differential expression of gene following drug perturbation
Measurement: gene expression by RNA-seq

Vismodegib perturbation in MIA PaCa-2 cell line (Tahoe Therapeutics)

Increased expression (100):
DST, GBE1, NFAT5, FMNL2, PSD3, ERRFI1, AHNAK, IMMP2L, MACF1, CAPRIN2, RASSF8, BCAR3, STAT1, AGAP1, FNIP1, TRIO, TSC22D1, SEMA3A, ARHGAP5, CADM2, SMYD3, TP63, ANKRD11, YEATS2, CD44,
PTK2, DYNC1H1, HIVEP3, OGA, APP, TM4SF1, TNS3, SPAG9, PGK1, ERO1A, UBR4, DOCK11, EXOC4, RAD51B, CSMD3, IL1RAPL1, TRIP12, CANX, USP9X, SMG1, KCNMA1, ERC1, EHBP1, PDE10A, ADARB1,
XPO1, TMSB4X, KDM3A, NPM1, ESYT2, DENND1A, SMURF1, BIRC2, JMJD1C, ANKRD36, ZEB1, HNRNPU, EFNA5, USP34, ZNF217, WWTR1, TAS2R14, PIAS2, TBC1D22A, VCL, LPP, GSK3B, MYOF, WSB1, SOD2,
ZMYND8, PUM2, PARP14, TANC2, IQGAP1, THSD4, CLTC, OGT, DNER, RERE, MYH9, LOXL2, POLA1, DENND5A, LRRFIP1, CTNNA1, PRELID2, MYH10, AHNAK2, CAMTA1, MYSM1, UBE2E3, RNF213, FNDC3B, CUL3

Decreased expression (100):
GAPDH, VIM, MT2A, GPRC5A, TMSB10, POTEF, FTL, HMGA1, PABPC1, EGR1, HSP90B1, EEF2, TNFRSF6B, RPL35A, HSP90AA1, MT1E, PHLDA1, ZFP36L1, MT1X, ACTG1, MAP1LC3B, RPL23, RPS6, RPS8, RPS19,
SERPINE1, FOSL1, RPL12, RPL28, PFN1, RPL8, AREG, RPLP0, PCBP2, LOC112694756, RPS23, NDRG1, S100A6, P4HB, FTH1, UAP1, SRGN, SERPINA3, LOC102724023, CBX3, EIF1, RPL5, MYADM, RPS2, PKM,
RACK1, ANGPTL4, RPS14, S100A9, RPS3, RPL35, S100A10, RPLP1, SHC1, BSG, PTMA, RPS4X, MYC, SEC24A, GARS1, EEF1G, IFITM1, NUCKS1, RPL36, CALR, RPS15, TAPBP, TPI1, RPS13, EREG,
BRD2, RPL18, RPL7A, RPL9, EIF5B, CITED2, RPL19, RPS25, SLCO4A1, RPL36A, RPS5, DDIT4, TXNRD1, YBX1, IFITM3, ASTN2, HSP90AB1, RPLP2, ATF4, NCEH1, RPL31, LGALS1, RPS29, RPL34, GART
